Organism: Homo sapiens
Source: Enrichr library RummaGEO DrugPerturbations 2025 (part 1 of 2)
Set type: genes differentially expressed after treatment with a drug or compound
Resource: https://rummageo.com/

Up-regulated or higher (1422):
AATF, ABCB1, ABCE1, ABHD14A, ABHD18, ABHD5, ACAD11, ACBD3, ACBD5, ACD, ACER3, ACOX1, ACOX3, ACTR3, ACVR2B, ADAM17, ADAM9, ADAMTS1, ADCK2, ADGRV1, ADIPOR1, ADNP, ADNP2, ADPRS, ADSS2,
AFF4, AFMID, AHCTF1, AIDA, AIRIM, AK3, AK9, AKIRIN1, AKIRIN2, AKNA, AKT1S1, AKTIP, ALAS1, ALDH18A1, ALDH1L2, ALG1, AMN1, ANAPC13, ANAPC4, ANGEL2, ANKRD10, ANKRD12, ANKRD13A, ANKRD27, AP3B2,
AP3M1, AP4M1, APLF, APPL1, ARB2A, ARCN1, ARF4, ARFGAP3, ARFIP2, ARG2, ARHGAP35, ARHGDIA, ARHGEF37, ARID4B, ARIH1, ARL2BP, ARL3, ARL6IP6, ARMCX3, ARMH3, ARRDC4, ASDURF, ASNS, ATAD3B, ATG12,
ATG4A, ATG4D, ATG5, ATP6AP1, ATP6V0A1, ATP6V0A2, ATP6V0C, ATP6V0D1, ATP6V1A, ATP6V1C1, ATP6V1G1, ATP6V1H, ATXN2L, AVPI1, AZIN1, BAG1, BAG2, BAG3, BAIAP2L1, BBS12, BCL10, BET1, BEX2, BICRAL, BIRC2,
BKGD, BLOC1S3, BMAL1, BMP2K, BOD1L1, BORCS7, BPNT1, BRCA2, BRCC3, BRD10, BRD2, BRIP1, BROX, BTAF1, BTG1, BTG3, BTN2A1, BTN2A2, BTN3A3, BUB3, BUD31, BZW1, C10orf88, C16orf95, C1orf122,
C1orf174, C2CD4A, C3orf38, C4orf46, C5orf15, C5orf22, C6orf120, CAB39, CABYR, CACYBP, CADPS2, CALCOCO2, CALU, CAMLG, CANX, CARD19, CARS1, CASK, CASP2, CASP3, CASP8AP2, CCDC120, CCDC127, CCDC142, CCDC186,
CCDC47, CCDC59, CCDC66, CCDC86, CCDC9, CCDC91, CCN2, CCNB1IP1, CCNC, CCNE1, CCNG2, CCNJ, CCSAP, CCSER2, CCT8, CCZ1B, CD164, CD24, CD2BP2, CD55, CD9, CDC123, CDC25A, CDC50A, CDC5L,
CDC6, CDCA5, CDIPT, CDK13, CDK2AP2, CDK7, CDKL2, CDKN2AIP, CDKN2D, CDT1, CDV3, CEBPB, CEBPG, CEBPZ, CELF1, CELSR3, CENPC, CENPN, CENPO, CENPQ, CENPU, CEP15, CEP20, CEP43, CEP44,
CEP55, CEP57, CEP89, CEP95, CFDP1, CHAC1, CHAF1A, CHCHD2, CHD1, CHEK2, CHGA, CHIC2, CHKA, CHMP2B, CHMP5, CHORDC1, CHPF, CHTOP, CIAO2B, CIAO3, CISD2, CITED1, CLCN2, CLCN6, CLDND1,
CLEC17A, CLEC2D, CLIC4, CLK4, CLPX, CLSTN2, CLTRN, CMC1, CNN3, CNOT1, CNOT8, CNPY4, CNRIP1, CNST, COA4, COA6, COASY, COMMD8, COMMD9, COMT, COPG1, COPRS, COPS2, COX11, COX18,
COX5B, CPTP, CREBRF, CREM, CRYBA4, CSGALNACT2, CTBP2, CTDP1, CTNNBIP1, CTSL, CUL3, CUL4A, CUL5, CYB561A3, CYB561D2, CYB5B, CYB5R4, CYTH2, DAND5, DARS1, DAXX, DBR1, DCAF11, DCAF12, DCAF13,
DCAF4, DCLRE1C, DCT, DCTN2, DCUN1D2, DCUN1D5, DDIT3, DDRGK1, DDX10, DDX39B, DDX46, DDX52, DDX56, DDX59, DEDD2, DEK, DEMA1, DENND10, DENND4A, DENR, DEPP1, DERL1, DFFB, DGKH, DHCR7,
DHRS2, DHX34, DHX36, DHX40, DIS3, DISP2, DLG1, DNAJA1, DNAJB1, DNAJB9, DNAJC1, DNAJC3, DNAJC9, DNPEP, DOCK2, DONSON, DPEP2, DPH3, DPY19L3, DRAP1, DROSHA, DSTN, DUSP11, DUSP12, DUSP8,
DUT, DVL1, DXO, DYM, DYNLT3, DYRK1A, DZIP1, DZIP3, E2F1, EAF1, EBAG9, EBNA1BP2, EDA, EDEM1, EDIL3, EEF1E1, EFR3A, EID1, EID2, EIF1, EIF1AD, EIF1B, EIF2A, EIF2S2, EIF2S3B,
EIF3E, EIF3F, EIF3H, EIF3M, EIF5, ELAVL1, ELL2, ELL3, ELOVL4, ELOVL5, EMC3, EMC4, EMC7, EME1, ENOPH1, ENTR1, EPB41L5, EPCAM, EPM2AIP1, ERCC6, ERCC6L, ERCC6L2, ERI2, ERICH5, ERN1,
ERP29, ESCO1, ETF1, ETFDH, ETS2, EXOC6, EXOC6B, EYA3, F2RL1, FAF2, FAHD1, FAIM, FAM13B, FAM219A, FAM221A, FAM241B, FAM3D, FAM8A1, FAM91A1, FANCB, FBLL1, FBRS, FBXL17, FBXL4, FBXO21,
FBXO27, FBXO42, FBXO45, FBXO5, FBXO9, FBXW5, FDPS, FDX1, FERRY3, FILIP1, FILIP1L, FIP1L1, FKBP14, FKBP2, FKBP7, FLVCR1, FNTA, FRAT1, FSD1L, FYRD1, FZD5, FZD6, GABARAPL1, GABPA, GALNT15,
GALR2, GALT, GAPVD1, GARS1, GART, GATAD1, GBA1, GCA, GCC1, GCH1, GDAP2, GDF7, GDF9, GDNF, GEMIN8, GET4, GFPT1, GHITM, GJB7, GK, GKAP1, GLE1, GLO1, GLRX3, GLS2,
GLUL, GMCL1, GMPS, GNA13, GNL1, GNL2, GNPAT, GNPNAT1, GOLGA4, GOLGA7, GOLGA7B, GOLGA8H, GOLGB1, GOLM2, GOLPH3, GORASP2, GPANK1, GPBP1, GPD2, GPHRA, GPN2, GPR108, GPR75, GPRIN1, GPT2,
GRID1, GRINA, GRIPAP1, GRK4, GRPEL1, GRPEL2, GRSF1, GTF2A2, GTF2H1, GTPBP10, GUF1, H2AC25, HACD2, HACD3, HAUS2, HAUS6, HBP1, HBS1L, HCFC1, HDAC11, HDAC2, HEATR6, HEBP2, HECA, HEMK2,
HERC4, HERC5, HERPUD1, HEXIM1, HIVEP1, HM13, HMCES, HMGA1, HMGCR, HMGCS1, HMGN4, HOMER2, HOOK2, HPRT1, HPS3, HSBP1, HSD17B12, HSD17B7, HSF1, HSF2, HSFX1, HSPA14, HSPA1L, HSPA4, HSPA5,
HSPA8, HSPH1, HTRA2, HTRA4, HUS1, HYLS1, IARS1, ICMT, ID4, IDE, IDH1, IDH3A, IDI1, IER2, IER3, IFFO2, IFIH1, IFIT5, IFNAR1, IFNGR1, IFNLR1, IFRD1, IGBP1, IGF2R, IGHMBP2,
IL6ST, ILRUN, INO80, INPP5F, INSIG1, INTS13, INTS14, INTS15, IPO5, IQCB1, ISCA1, ISL2, IST1, ITGB1BP1, ITM2B, ITPKC, ITPR3, JMJD6, JOSD2, JPH3, JUND, KANSL2, KAT7, KATNA1, KBTBD2,
KBTBD4, KCNH2, KCNT1, KCTD13, KDM5B, KGD4, KIF16B, KIF5C, KIFAP3, KLF6, KLHL18, KLHL21, KLHL24, KLHL41, KLHL7, KPNA4, KPNB1, KPTN, KRABD4, KRT19, KRTAP19-5, LACC1, LAMP1, LAMTOR3, LARP4B,
LBR, LCA5, LEMD2, LENG1, LIN52, LMAN1, LMBR1, LMBRD1, LMNB2, LOC102724560, LONP1, LRCH2, LRIG3, LRP11, LRP12, LRRC27, LRRC42, LRRC59, LRRC61, LTAP1, LTN1, LTO1, LTV1, LYAR, LYN,
LYRM1, LYSMD1, LZIC, LZTS1, MACO1, MAD2L1, MAFG, MAGEF1, MAGIX, MAK16, MANF, MAP1B, MAP1LC3A, MAP1LC3B, MAP2K1, MAP3K21, MAP6, MAP7D1, MAPK8IP1, MAPK8IP2, MAPK9, MAPRE1, MARCKSL1, MASTL, MAT2B,
MATCAP2, MBD1, MBD5, MBTD1, MCM4, MCRIP1, MCUR1, MEA1, MED10, MED12, MED17, MED22, MED8, MERTK, METTL4, METTL6, METTL9, MEX3C, MFAP3, MFF, MFGE8, MFSD8, MGAM2, MGME1, MICU2,
MIMS1, MINAR1, MISP, MITD1, MMP24, MMS22L, MMUT, MOB1A, MON1B, MORF4L2, MOSPD2, MPC2, MPHOSPH8, MPP3, MPST, MRPL34, MRPS22, MRS2, MSH6, MSL1, MSMO1, MSX1, MTAP, MTCH2, MTDH,
MTERF3, MTFR1, MTFR1L, MTHFD1L, MTHFD2, MTHFR, MTMR14, MTMR4, MTO1, MTRF1L, MTSS2, MUSK, MVD, MYBL1, MYDGF, MYEF2, MYL12A, NAA15, NAA16, NAA20, NAA35, NADK, NADSYN1, NAE1, NANP,
NARS1, NAT8, NAT9, NAXE, NBPF11, NCBP1, NCBP2, NCOA4, NCOA6, NDUFAB1, NDUFV3, NELFCD, NFKB2, NFKBIB, NFKBIL1, NGRN, NHEJ1, NHLRC1, NIFK, NIPAL2, NIT1, NKAPD1, NKX2-5, NKX6-1, NMNAT1,
NOL10, NOLC1, NOP58, NPC1, NPDC1, NPPC, NPR2, NPRL3, NR1D2, NR2C2, NR3C2, NR4A2, NRG3, NRL, NSDHL, NSMCE2, NSMCE3, NSRP1, NSUN6, NT5C3A, NTAN1, NUB1, NUDCD2, NUDT19, NUDT5,
NUFIP2, NUP42, NXF1, NXT1, OARD1, OAT, OCEL1, OCIAD1, ODR4, OGFOD1, OGG1, OIP5, OLA1, OPTN, ORC3, ORC6, ORMDL1, OSBP, OSBPL11, OSER1, OSTN, OTUD1, OXR1, PAICS, PAIP2,
PALB2, PARD3B, PARP14, PARP9, PAXBP1, PBRM1, PCBP3, PCDH9, PCDHB11, PCGF6, PCNT, PCSK1N, PDCD4, PDCD5, PDCD7, PDCL3, PDHX, PDIA6, PDP2, PDZD8, PELI3, PELO, PGR, PHAX, PHC3,
PHF1, PHF20L1, PHF23, PHF8, PIBF1, PIGA, PIGH, PIGP, PIK3C3, PIPOX, PLA2G12A, PLD3, PLEKHA3, PLEKHH3, PLIN4, PLP2, PLRG1, PLS3, PLTP, PMEPA1, PMS2, PNPLA6, PNPLA8, PODNL1, POLE3,
POLG2, POLR1B, POLR1D, POLR1F, POLR2H, PPA1, PPID, PPIL3, PPL, PPM1D, PPP1R15A, PPP1R15B, PPP1R26, PPP1R9B, PPP2CA, PPP2R3A, PPP2R3C, PPP4R3B, PRADC1, PRAF2, PRDX4, PRDX5, PRELID3B, PRG2, PRKACB,
PRKCD, PRKRIP1, PRMT3, PROB1, PRPF38B, PRPS2, PRR14, PRR36, PRRG2, PSAT1, PSMC3IP, PSMC4, PSMD12, PSME3, PSME3IP1, PSMG1, PSPH, PTGES3, PTRH2, PTTG1IP, PVR, PWWP2A, QARS1, QNG1, QTMAN,
RAB11FIP2, RAB11FIP5, RAB12, RAB14, RAB18, RAB24, RAB2A, RAB35, RAB39A, RAB39B, RAB42, RAB4A, RAB5A, RAB6A, RABL3, RACK1, RAD18, RAD23A, RAD51, RAD54B, RADX, RAP2A, RAPGEF6, RASSF1, RB1CC1,
RBAK-RBAKDN, RBBP4, RBBP8, RBM18, RC3H2, RCAN1, RECQL, RECQL4, RELB, RELL2, RER1, REXO4, RFC3, RFC4, RFESD, RFNG, RFXANK, RGL2, RGMB, RGS9BP, RHEB, RHOQ, RIMOC1, RIOK1, RIOK3,
RIPK2, RIPK4, RLF, RMC1, RMI1, RMND1, RMND5A, RNASE7, RNASEH2A, RNASEH2B, RND3, RNF103-CHMP3, RNF122, RNF13, RNF14, RNF169, RNF38, RNF44, RNF6, RNF8, RNMT, RO60, ROCK1, RPF2, RPL14,
RPL17-C18orf32, RPL23, RPL23A, RPL34, RPL35A, RPL38, RPL39, RPLP1, RPN1, RPP14, RPP30, RPP40, RPRD1A, RPS16, RPS2, RPS6KA6, RPS6KB1, RPSA, RRAGA, RRAGB, RRAGC, RRAS2, RRH, RRM2B, RRN3,
RRP1B, RSL1D1, RSL24D1, RSRP1, RSU1, RTKN, RTL8A, RTN4, RUNDC3A, RWDD2A, S1PR2, SACM1L, SAMD8, SANBR, SAP18, SAP30, SAP30L, SARM1, SARS1, SAYSD1, SBDS, SBNO1, SC5D, SCAMP3, SCAMP5,
SCCPDH, SCD, SCG3, SCGB1D1, SCML1, SCN3B, SCYL2, SDC4, SDCBP, SDE2, SDHAF1, SEC11A, SEC61A1, SEC62, SEC63, SECISBP2, SEH1L, SELENOK, SELENOS, SENP1, SENP2, SENP7, SEPHS1, SEPHS2, SERP1,
SETD4, SETX, SF3B6, SGCE, SGO1, SGO2, SGTB, SH2B3, SH2D4B, SH3GLB1, SH3YL1, SHISA5, SHLD1, SHLD2, SHMT2, SIAH2, SIM1, SIMC1, SIRT1, SIRT2, SIRT6, SKA1, SKA3, SLBP, SLC17A5,
SLC19A2, SLC1A4, SLC1A5, SLC25A38, SLC25A4, SLC25A46, SLC2A1, SLC35D1, SLC35G2, SLC36A4, SLC38A1, SLC38A2, SLC39A10, SLC39A6, SLC39A7, SLC39A8, SLC3A2, SLC41A3, SLC49A4, SLC4A7, SLC66A1, SLC6A9, SLC71A1, SLC7A1, SLC7A11,
SLC7A5, SLC9D1, SLF2, SLU7, SMAD2, SMAD4, SMAD5, SMARCA1, SMARCA5, SMC3, SMC5, SMG1, SMG9, SMIM11, SMIM29, SMNDC1, SNAP25, SNAP29, SNRNP48, SNX4, SOAT2, SOCS4, SOD2, SORT1, SP4,
SPAG9, SPEGNB, SPINT1, SPNS1, SPPL2A, SPTY2D1, SQLE, SRF, SRFBP1, SRMS, SRP14, SRP19, SRPK1, SRRM5, SRSF1, SRSF4, SRXN1, SSR2, SSR3, ST6GALNAC6, STAMBP, STARD3NL, STARD4, STAU1, STC2,
STK17B, STK35, STK38L, STMN1, STX10, STX4, STXBP4, STXBP5L, SUCLA2, SUGP1, SUGP2, SUMO1, SUPV3L1, SURF4, SURF6, SUV39H2, SVBP, SWT1, SYF2, SYN1, SYNJ1, SYP, SYS1, SYT12, SYVN1,
TAB2, TADA1, TADA3, TAF4B, TAF5, TAOK2, TARS1, TARS3, TAS1R3, TATDN1, TATDN2, TAX1BP1, TBC1D17, TBC1D3L, TBK1, TBKBP1, TBL2, TBP, TCEAL1, TCEAL6, TCEAL9, TCF19, TCF7L1, TCP1, TCP11L2,
TDP2, TDRD3, TENT4A, TESK1, TFE3, TFPT, TFRC, TGFBR1, THAP1, THAP3, THAP5, THOC1, THUMPD2, TIAL1, TIMMDC1, TIPARP, TIPE1, TIPRL, TLK2, TM2D3, TM9SF3, TMBIM1, TMCO1, TMED2, TMEM101,
TMEM11, TMEM120A, TMEM126B, TMEM18, TMEM198, TMEM209, TMEM33, TMEM38B, TMEM39A, TMEM41B, TMEM43, TMEM70, TMEM79, TMEM97, TMF1, TMUB2, TMX3, TNFAIP8L2-SCNM1, TNKS2, TOB1, TOMM70, TOP1MT, TOPBP1, TOR1A, TOR1B,
TP53RK, TPM4, TPRA1, TPT1, TRIB2, TRIB3, TRIM11, TRIM4, TRIP13, TRMO, TRMT10A, TRMT2B, TRMT44, TRMT6, TRPC3, TSC1, TSSC4, TSTD2, TTC17, TTLL11, TUT7, TWIST1, TXNDC11, TXNDC9, TXNIP,
TXNL1, TXNL4A, TXNL4B, UBA2, UBALD1, UBE2A, UBE2D2, UBE2D3, UBE2G2, UBE2J1, UBE2J2, UBE2Q1, UBE2V2, UBE3A, UBFD1, UBIAD1, UBP1, UBR2, UBR4, UBXN8, UCHL3, UFC1, UGDH, UGP2, UHRF2,
UIMC1, UNC50, UPF2, UPF3A, UPF3B, URI1, USO1, USP11, USP25, USP3, USP36, USP37, UTP11, UTP15, UTP18, UTP23, UTP4, UXT, VASN, VBP1, VEGFA, VHL, VMA12, VPS26A, VPS28,
VPS35, VPS4B, VSIG2, VTA1, WAPL, WASHC2A, WASHC2C, WDR13, WDR17, WDR43, WDR45, WDR48, WDR76, WHAMM, WIPI1, WIPI2, WRAP73, WWP1, XBP1, XPA, XPO4, YES1, YIPF2, YIPF5, YKT6,
YME1L1, YOD1, YPEL2, YPEL3, YPEL5, YTHDF1, ZBED11, ZBTB10, ZBTB11, ZBTB14, ZBTB2, ZBTB40, ZC3H8, ZDHHC20, ZDHHC5, ZDHHC9, ZFAND2A, ZFAND5, ZFP36, ZFP91, ZFR, ZFYVE19, ZIK1, ZKSCAN2, ZMPSTE24,
ZMYM5, ZNF100, ZNF121, ZNF143, ZNF157, ZNF165, ZNF212, ZNF227, ZNF28, ZNF326, ZNF331, ZNF333, ZNF335, ZNF367, ZNF407, ZNF43, ZNF431, ZNF433, ZNF461, ZNF493, ZNF507, ZNF511, ZNF556, ZNF558, ZNF566,
ZNF593, ZNF622, ZNF655, ZNF668, ZNF671, ZNF700, ZNF706, ZNF730, ZNF738, ZNF740, ZNF761, ZNF778, ZNF813, ZNF83, ZNF85, ZNF850, ZNF888, ZNF91, ZNF93, ZNG1A, ZSWIM8, ZWILCH

Down-regulated or lower (1790):
MBNL1, NDUFA12, ADAMTS2, LSM14B, AGAP3, EPN2, RNF2, CD99, SPTBN2, ENAH, SCRIB, IL12RB2, PIGQ, FSTL1, PCDH7, LZTS2, ZMIZ1, MRPS16, TMED8, PUS1, PPM1H, KIF3C, DMAP1, HOXA13, GEMIN5,
KIF13B, CPM, PIGS, SDK1, CCDC85C, CIPC, GSTP1, ZSCAN25, TMOD1, TMT1A, PFKFB2, ERLIN2, PI4KA, CSDE1, MRPS11, HEATR5A, ABR, INKA2, ZNF605, TJP2, MRPL1, KCTD8, TK2, TMEM132A, NEK2,
KCTD17, SCARF2, MDH1, CFAP97, KLHDC2, STK10, IKZF4, PLCH1, COMMD2, PARP8, IRS4, CTC1, CTPS1, COA3, DGKZ, ACACB, HOXA3, ASTN1, METTL26, FLOT2, CPVL, ZNF22, DCTN6, STK33, PPRC1,
PLEKHG4, ARL6, CDPF1, TXLNA, PFN2, MAN2C1, TAF6, TBCCD1, ANO4, RCAN3, NOTCH2, HEATR1, LPAR3, MRPL19, FANCG, HMGN2, ZBED1, ENTREP3, BMAL2, KAT14, TIMM22, SLC6A15, SLC6A8, ARHGAP29, HOXA10,
NEK3, FKBP11, CXXC4, DAPK1, DLG5, SMARCD1, MGST1, PEG10, NDUFAF3, SPTLC2, CAND2, PEX19, SUCLG2, CCDC88C, ZHX3, PLAGL2, CDC42BPB, ATF6B, STK25, ACOT2, SLPI, ZNF608, SEPSECS, GEMIN6, TUBB,
KCNH8, GABARAP, KIF3B, POLR2A, CARMIL2, NPTXR, DNAJB14, UQCC3, KAT6A, AGO1, ILK, AUP1, TUSC3, NEIL1, TRIP6, CAMTA2, ZNF367, HPS4, RDH11, CDKN2C, NSMCE4A, ZNF704, LDLRAD3, SLC9A1, SNX18,
AMBRA1, COX16, URGCP, TMTC2, ADAM19, XTBD1, RTL10, APOOL, CDHR1, REX1BD, MIMS2, GPX3, MAP3K10, SV2A, ZBTB8B, GALNT11, LAMB1, PCSK6, CNTN4, PLK1, FAM217B, MYO5A, ZNF664, TERT, PRMT6,
DENND11, IGSF3, RBM15, SP8, RPS6KL1, HADHB, PTGR3, HOXD8, TNFRSF11A, ACSF3, ZNF141, RNF26, VSIG10, DGCR6L, GPAT4, NXPH4, PDGFC, PRAME, ZNF24, EPHX1, DPF1, ESPL1, EFNB3, PTGES2, MLLT6

Set: GSE158834 0 V 8 PALMITIC ACID HUMAN
Study: GSE158834
